Gene set: Circndufb2 Destabilizing Igf2Bps Anti-Tumor GSE156607 1
Species: Homo sapiens
Database: Enrichr library RNAseq Automatic GEO Signatures Human
Study: GSE156607
Set type: genes differentially expressed between conditions of a GEO RNA-seq study

Up-regulated or higher (250):
ABTB2, ADGRE1, AEN, ANKRD1, ANKRD33B, APOL1, APOL2, APOL6, ARL5B, ARRDC4, ATF3, AXL, B2M, BATF2, BBC3, BIRC2, BIRC3, BMAL2, BST2, C1QTNF1, C1R, C1S, C3, C6orf62, CAVIN1,
CCL20, CCL3, CCL5, CCN1, CCNL1, CD274, CD38, CD68, CDCP1, CEACAM1, CFB, CFLAR, CLDN1, CMPK2, CMTR1, CNP, COXFA4L3, CSF1, CSRNP1, CTSS, CXCL1, CXCL10, CXCL11, CXCL2, CXCL3,
CXCL8, CYLD, DDX60L, DHRS2, DUSP1, DUSP8, ECE1, EFNA1, EGFR, EGR1, EHD1, EHD4, EPHA2, ERAP1, EREG, ETS1, ETS2, EXT1, FOSL1, GADD45A, GBP1, GBP3, GBP4, GRINA, GTPBP1,
H1-0, H2AC19, H3-3B, HELZ2, HERC5, HIP1R, HLA-A, HLA-B, HLA-C, HLA-E, HLA-F, ICAM1, IER2, IFI16, IFI27, IFI30, IFI35, IFI44, IFI6, IFIH1, IFIT1, IFIT2, IFIT3, IFITM1, IFITM2,
IFITM3, IFNL1, IFNL2, IFNL3, IGFBP6, IL18BP, IL32, IRAK2, IRF1, IRF7, ISG15, ISG20, ITGA2, ITGA5, ITPRIP, JUN, JUNB, KLF10, KLF4, KLF6, KLK10, LAMC2, LAMP3, LAP3, LGALS3BP,
LGALS9, LIFR, LY6E, MAFF, MAP2K3, MAP3K8, MASTL, MCL1, MDK, MOV10, MT2A, MX1, MX2, MXD1, NAPA, NCOA7, NDUFB2, NECTIN2, NFE2L3, NFKB2, NFKBIA, NFKBIZ, NKX3-1, NLRC5, NMI,
NOCT, NR1D1, NT5C3A, NUAK2, OAS1, OAS2, OAS3, OASL, OGFR, OLR1, OPTN, OSMR, PALM2AKAP2, PARP10, PARP12, PARP14, PDLIM7, PIM3, PLAAT4, PLAUR, PLEKHA4, PLK2, PLSCR1, PMAIP1, PML,
PPP1R15A, PPP1R15B, PPP1R18, PRKD2, PSMB10, PSMB8, PSMB9, PSME1, PSME2, RELA, RELB, RHCG, RIGI, RND3, RNF19B, RNF213, RRBP1, RSAD2, SAA1, SAMD4A, SAMD9, SAMD9L, SAMHD1, SAR1A, SDC4,
SERPINB9, SERPINE1, SH3KBP1, SHB, SHFL, SLC12A7, SLC2A6, SNHG32, SOCS3, SOD2, SP100, SP110, SP140L, SPATS2L, SQOR, STAT1, STAT2, STAT3, TAP1, TAP2, TAPBP, TDRD7, TFPI2, TGM2, TLR3,
TMEM132A, TMEM62, TNFAIP2, TNFAIP3, TNFRSF12A, TNFSF10, TNIP1, TRAF1, TRANK1, TRIM22, TRIM38, TRIM5, TXNIP, TYMP, UBA7, UBC, UBE2L6, USP18, WARS1, XAF1, XDH, ZC3H12A, ZC3HAV1, ZFP36L1, ZNFX1

Down-regulated or lower (250):
AAAS, ABCC2, ABCC3, ABCC4, ABCD3, ABCG2, AC013461.1, ACACA, ACACB, ACADSB, ADGRL3, AHCYL1, AHSA2P, AKAP9, AKR1B10, AKR1C1, AKR1C2, AKR1C3, ALDH1A1, ALDH3A1, ALDH3A2, ALDH5A1, ALDH7A1, ANXA13, APMAP,
ARB2A, ARHGAP18, ASPH, ASPM, ATE1, ATP5F1A, ATP5MJ, BKGD, BRI3BP, C1QTNF6, C5, CASTOR3P, CAT, CBX5, CCNB2, CD99L2, CDC42BPA, CDCA7L, CDH17, CEBPZOS, CENPE, CENPF, CERK, CHL1, CIT,
CMTM4, CNTN1, CNTNAP3, CNTNAP3B, COL4A4, CPD, CPLX2, CPS1, CRIP1, CRIP2, CYP4F3, DARS2, DCAF11, DENND5B, DHFR, DNM1, EEF1A1, EIF3E, EIF3L, EIF4B, ELMOD2, EMP2, EPHX1, ERLIN2, ERMP1,
F5, FAM120A, FAM20B, FCGBP, FGB, FGFR3, FGG, FILIP1, GABRB3, GALNT11, GNS, GOLIM4, GPC6, GTF2IP1, GTF2IP4, GUCY1A2, H2AZ2, H3-3A, HACD2, HDAC4, HECTD1, HERC2P2, HGD, HHIPL2, HIP1,
HLA-DMB, HLTF, HMGN3, HP1BP3, HPGD, HSPA2, HTRA1, IARS2, IGSF10, IMPDH2, KANK2, KIAA0232, KIF13A, KNTC1, LAMA3, LANCL1, LDHB, LIN7A, LLGL2, LONRF2, LPP, LRBA, LTA4H, LYPLA1, MALL,
MAN1A2, MAVS, ME1, MEGF9, MGST3, MPC2, MRPL45, MRPS27, MSI2, MT-ATP6, MT-ATP8, MT-CO1, MT-CO2, MT-CO3, MT-CYB, MT-ND3, MT-ND5, MT-ND6, MTATP6P1, MTCL2, MYLK, NCAPD2, NEB, NEBL, NEK2,
NLN, NNT, NOTCH3, NT5DC2, NTRK3, NTS, NUCKS1, NUDT3, OLFML2A, OPA1, PCDH9, PCYOX1, PDHB, PGD, PHIP, PHKA2, PIR, PLA2G12A, PLXNB1, PNISR, PPP2R5C, PRDX1, PRKAR2A, PRKCA, PRKDC,
PROS1, PRR11, PSD3, PTGR2, QARS, RALGAPA2, RAP1GAP, RASA3, RDX, RFLNB, RHOBTB1, RP11-568K15.1, RPL3, RPL7, RPS3A, S100A4, SAMD11, SCD, SDHC, SLC12A2, SLC22A3, SLC25A3, SLC25A35, SLC25A5, SLC25A6,
SLC39A10, SLC45A4, SLC7A11, SLC7A7, SLC9A2, SMARCA1, SMC2, SNORC, SORL1, SORT1, SPDEF, ST6GAL2, STMN1, SUCLG2, SUMF1, SVEP1, SYNE2, TACC2, TBC1D14, TBC1D5, TBL1X, TENM3, TFDP2, THSD7A, TKT,
TLL1, TM4SF20, TMEM106B, TMEM230, TMX4, TNS2, TOMM20, TOP2A, TOP2B, TPD52L1, TTC3, TTLL3, UBE4B, UGDH, UQCRB, USP34, UTRN, VAMP1, VAV3, VCAN, VPS13A, WBP1, XRCC5, ZDHHC8BP, ZNF219
